# CPC013 HT29 6H-BRD-U82589721-10.0

Organism: Homo sapiens
Source: Enrichr library LINCS L1000 Chem Pert
Set type: genes differentially expressed after treatment with a drug or compound
Resource: https://clue.io/

Up-regulated or higher (68):
- ABI3BP (ABI family member 3 binding protein)
- ADA (adenosine deaminase)
- AGK (acylglycerol kinase)
- ALDOB (aldolase, fructose-bisphosphate B)
- AMOT (angiomotin)
- ANAPC5 (anaphase promoting complex subunit 5)
- APOOL (apolipoprotein O like)
- APPBP2 (amyloid beta precursor protein binding protein 2)
- APRT (adenine phosphoribosyltransferase)
- ARL6IP4 (ARF like GTPase 6 interacting protein 4)
- ARSD (arylsulfatase D)
- ATP2A3 (ATPase sarcoplasmic/endoplasmic reticulum Ca2+ transporting 3)
- ATP2C1 (ATPase secretory pathway Ca2+ transporting 1)
- BCL7C (BAF chromatin remodeling complex subunit BCL7C)
- C1orf116 (chromosome 1 open reading frame 116)
- CAPN1 (calpain 1)
- CASKIN2 (CASK interacting protein 2)
- CASP6 (caspase 6)
- CASQ2 (calsequestrin 2)
- CCND2 (cyclin D2)
- CDC14A (cell division cycle 14A)
- CEP104 (centrosomal protein 104)
- CEP135 (centrosomal protein 135)
- CNPPD1 (cyclin Pas1/PHO80 domain containing 1)
- COL1A2 (collagen type I alpha 2 chain)
- DCAF11 (DDB1 and CUL4 associated factor 11)
- DECR2 (2,4-dienoyl-CoA reductase 2)
- DLK2 (delta like non-canonical Notch ligand 2)
- DNAJC6 (DnaJ heat shock protein family (Hsp40) member C6)
- DYRK2 (dual specificity tyrosine phosphorylation regulated kinase 2)
- EI24 (EI24 autophagy associated transmembrane protein)
- GNAQ (G protein subunit alpha q)
- H2AZ1 (H2A.Z variant histone 1)
- H2BC4 (H2B clustered histone 4)
- INKA2 (inka box actin regulator 2)
- ITGB6 (integrin subunit beta 6)
- ITIH4 (inter-alpha-trypsin inhibitor heavy chain 4)
- KCND3 (potassium voltage-gated channel subfamily D member 3)
- KCNS3 (potassium voltage-gated channel modifier subfamily S member 3)
- LIG3 (DNA ligase 3)
- LMX1B (LIM homeobox transcription factor 1 beta)
- LOC100170939
- LOXL1 (lysyl oxidase like 1)
- METTL4 (methyltransferase 4, N6-adenosine)
- NRSN2 (neurensin 2)
- ODR4 (odr-4 GPCR localization factor homolog)
- OR10J1 (olfactory receptor family 10 subfamily J member 1)
- OXA1L (OXA1L mitochondrial inner membrane insertase)
- P4HA2 (prolyl 4-hydroxylase subunit alpha 2)
- PAX8 (paired box 8)
- PIGF (phosphatidylinositol glycan anchor biosynthesis class F)
- PNP (purine nucleoside phosphorylase)
- PPP2R5B (protein phosphatase 2 regulatory subunit B'beta)
- PRKAG2 (protein kinase AMP-activated non-catalytic subunit gamma 2)
- PTGDR (prostaglandin D2 receptor)
- QTGAL (queuosine-tRNA galactosyltransferase)
- RAD50 (RAD50 double strand break repair protein)
- RALB (RAS like proto-oncogene B)
- RASL12 (RAS like family 12)
- RBMS1 (RNA binding motif single stranded interacting protein 1)
- RETSAT (retinol saturase)
- RPAP1 (RNA polymerase II associated protein 1)
- SERPINA6 (serpin family A member 6)
- SZRD1 (SUZ RNA binding domain containing 1)
- TAF1A (TATA-box binding protein associated factor, RNA polymerase I subunit A)
- TCF12 (transcription factor 12)
- TG (thyroglobulin)
- TLCD3A (TLC domain containing 3A)

Down-regulated or lower (53):
- AAK1 (AP2 associated kinase 1)
- ACAA1 (acetyl-CoA acyltransferase 1)
- ACSBG1 (acyl-CoA synthetase bubblegum family member 1)
- ACTG1 (actin gamma 1)
- ANKHD1 (ankyrin repeat and KH domain containing 1)
- ANKLE2 (ankyrin repeat and LEM domain containing 2)
- APOC2 (apolipoprotein C2)
- ARF1 (ARF GTPase 1)
- ARNT2 (aryl hydrocarbon receptor nuclear translocator 2)
- ATP6V1D (ATPase H+ transporting V1 subunit D)
- ATXN10 (ataxin 10)
- AURKA (aurora kinase A)
- BABAM2 (BRISC and BRCA1 A complex member 2)
- BDH2 (3-hydroxybutyrate dehydrogenase 2)
- CARMIL1 (capping protein regulator and myosin 1 linker 1)
- CCL5 (C-C motif chemokine ligand 5)
- CD6 (CD6 molecule)
- CHD9 (chromodomain helicase DNA binding protein 9)
- CMKLR1 (chemerin chemokine-like receptor 1)
- CPOX (coproporphyrinogen oxidase)
- CYB5A (cytochrome b5 type A)
- DDIT4 (DNA damage inducible transcript 4)
- DNAL4 (dynein axonemal light chain 4)
- DNM2 (dynamin 2)
- DR1 (down-regulator of transcription 1)
- EHMT1 (euchromatic histone lysine methyltransferase 1)
- EML3 (EMAP like 3)
- EN2 (engrailed homeobox 2)
- EPHA3 (EPH receptor A3)
- EPO (erythropoietin)
- FAM149B1 (family with sequence similarity 149 member B1)
- FAM153A (family with sequence similarity 153 member A)
- FGF18 (fibroblast growth factor 18)
- FKBP4 (FKBP prolyl isomerase 4)
- H2BC8 (H2B clustered histone 8)
- HNRNPH2 (heterogeneous nuclear ribonucleoprotein H2)
- HROB (homologous recombination factor with OB-fold)
- HTATSF1 (HIV-1 Tat specific factor 1)
- IQGAP1 (IQ motif containing GTPase activating protein 1)
- LHX1 (LIM homeobox 1)
- LSM5 (LSM5 homolog, U6 small nuclear RNA and mRNA degradation associated)
- LTBP4 (latent transforming growth factor beta binding protein 4)
- NALF1 (NALCN channel auxiliary factor 1)
- NGRN (neugrin, neurite outgrowth associated)
- NRAS (NRAS proto-oncogene, GTPase)
- RPN1 (ribophorin I)
- SH3BP5 (SH3 domain binding protein 5)
- SMNDC1 (survival motor neuron domain containing 1)
- STAT5B (signal transducer and activator of transcription 5B)
- TCERG1 (transcription elongation regulator 1)
- TDP2 (tyrosyl-DNA phosphodiesterase 2)
- TIMP2 (TIMP metallopeptidase inhibitor 2)
- TSPAN3 (tetraspanin 3)
